CPC010 PC3 6H-BRD-A37735495-10.0
Homo sapiens, Enrichr library LINCS L1000 Chem Pert

Set type: genes differentially expressed after treatment with a drug or compound
Resource: https://clue.io/

Up-regulated or higher (80):
ABCA1, ADH5, AKAP8L, ALDH18A1, ALDH3A1, ALDH3A2, ALDOB, AMZ2, ANK1, AP1M2, AP2S1, APOE, APOOL, AQP1, ARHGAP33, ARHGAP35, ARMC1, BNC2, BSPRY, C6orf62, CAPZA2, CASP1, CBLB, CCDC25, CDHR1,
CENPC, CEP72, CLDN7, CMAS, CORO1A, CRIM1, CTRB2, DDX28, DICER1, DTL, DYNC1LI2, EMC7, EML3, EP300, ERLIN1, FOXC2, HDC, HEBP1, HFE, HLF, HLTF, HNF4G, HNRNPM, HOMER2, HSP90B1,
HSPH1, IFNA2, IGHM, ITGB3, KDM4A, LINC00115, LOXL1, MELK, MRPL24, NFIB, NOS3, NPAS2, PHGDH, PHKB, PMVK, PPCDC, PTK2B, PTMA, RAP2A, RASA1, SMC1A, SYNGR3, TAPBPL, TCP10L3, TMEM258,
TRAPPC3, TSKU, UBE2C, XPNPEP2, ZNF586

Down-regulated or lower (48):
ABCB6, ACTB, AHCYL2, AKR1A1, AKR1C1, ALDH7A1, ASB1, ATG12, BHLHE40, BUB1, C2orf72, CA4, CCNC, CD47, COPB2, CTRL, CTSE, DAXX, DBI, DCAF8, DDX3X, DNAJB1, DRD2, EGFR, FASTKD2,
GFPT1, GUCA2B, HDAC6, HESX1, ID4, ITCH, KDR, LPGAT1, LSR, MAPKAPK2, METRN, MOG, OTUB1, OXCT1, P2RY13, RECK, SKIC2, STAT5B, TMCO1, ZNF783, ZNF79, ZNHIT2, ZNHIT6
